CRCGN010_HEPG2_24H:O12
Homo sapiens, Harmonizome dataset Carcinogenome Chemical Perturbation Carcinogenicity Signatures

1-phenylazo-2-naphthol 1.25 um perturbation at 24 h in HEPG2 (Carcinogenome)

Set type: small molecule perturbation
Association: gene-small molecule perturbation associations by differential expression of gene following small molecule perturbation
Measurement: gene expression by L1000 assay

Increased expression (86):
- ABCC5 (ATP binding cassette subfamily C member 5)
- TXNRD1 (thioredoxin reductase 1)
- MAP7 (microtubule associated protein 7)
- HMOX1 (heme oxygenase 1)
- UGDH (UDP-glucose 6-dehydrogenase)
- ABCB6 (ATP binding cassette subfamily B member 6 (LAN blood group))
- MYLK (myosin light chain kinase)
- GPER1 (G protein-coupled estrogen receptor 1)
- ABHD4 (abhydrolase domain containing 4, N-acyl phospholipase B)
- RAP1GAP (RAP1 GTPase activating protein)
- DYNLT3 (dynein light chain Tctex-type 3)
- SQSTM1 (sequestosome 1)
- ABHD6 (abhydrolase domain containing 6, acylglycerol lipase)
- VAT1 (vesicle amine transport 1)
- ZFP36 (ZFP36 zinc finger CCCH-type)
- SQOR (sulfide quinone oxidoreductase)
- MVP (major vault protein)
- KEAP1 (kelch like ECH associated protein 1)
- PPARG (peroxisome proliferator activated receptor gamma)
- CYCS (cytochrome c, somatic)
- RPP38 (ribonuclease P/MRP subunit p38)
- CEMIP2 (cell migration inducing hyaluronidase 2)
- SORBS3 (sorbin and SH3 domain containing 3)
- STIMATE (STIM activating enhancer)
- DIPK1A (divergent protein kinase domain 1A)
- PLCB3 (phospholipase C beta 3)
- P4HTM (prolyl 4-hydroxylase, transmembrane)
- CD40 (CD40 molecule)
- HLA-DMA (major histocompatibility complex, class II, DM alpha)
- RAB21 (RAB21, member RAS oncogene family)
- HERC6 (HECT and RLD domain containing E3 ubiquitin protein ligase family member 6)
- AMDHD2 (amidohydrolase domain containing 2)
- NOTCH1 (notch receptor 1)
- ALAS1 (5'-aminolevulinate synthase 1)
- NOL3 (nucleolar protein 3)
- GNAI1 (G protein subunit alpha i1)
- NANOS3 (nanos C2HC-type zinc finger 3)
- CASP2 (caspase 2)
- FOSL1 (FOS like 1, AP-1 transcription factor subunit)
- AKR1C3 (aldo-keto reductase family 1 member C3)
- ZDHHC11B (zDHHC palmitoyltransferase 11B (putative))
- ZKSCAN2 (zinc finger with KRAB and SCAN domains 2)
- E2F2 (E2F transcription factor 2)
- TIPARP (TCDD inducible poly(ADP-ribose) polymerase)
- CEP131 (centrosomal protein 131)
- HAUS2 (HAUS augmin like complex subunit 2)
- NPL (N-acetylneuraminate pyruvate lyase)
- HLA-DRA (major histocompatibility complex, class II, DR alpha)
- HBA1 (hemoglobin subunit alpha 1)
- TIAM1 (TIAM Rac1 associated GEF 1)
- UGT1A8 (UDP glucuronosyltransferase family 1 member A8)
- CHMP6 (charged multivesicular body protein 6)
- CDC25B (cell division cycle 25B)
- POLD4 (DNA polymerase delta 4, accessory subunit)
- MMRN2 (multimerin 2)
- HSPA1A (heat shock protein family A (Hsp70) member 1A)
- LPAR2 (lysophosphatidic acid receptor 2)
- SSTR1 (somatostatin receptor 1)
- GCLC (glutamate-cysteine ligase catalytic subunit)
- CARMIL1 (capping protein regulator and myosin 1 linker 1)
- FBLN2 (fibulin 2)
- PRR11 (proline rich 11)
- ENTPD3 (ectonucleoside triphosphate diphosphohydrolase 3)
- WDR91 (WD repeat domain 91)
- GPX2 (glutathione peroxidase 2)
- CLIP4 (CAP-Gly domain containing linker protein family member 4)
- MYH7B (myosin heavy chain 7B)
- DHRS7 (dehydrogenase/reductase 7)
- GATA2 (GATA binding protein 2)
- TALDO1 (transaldolase 1)
- GDAP1 (ganglioside induced differentiation associated protein 1)
- INTS3 (integrator complex subunit 3)
- ALDH3A1 (aldehyde dehydrogenase 3 family member A1)
- GCLM (glutamate-cysteine ligase modifier subunit)
- HBB (hemoglobin subunit beta)
- DIP2A (DIP2 acetate--CoA ligase A)
- HS1BP3 (HCLS1 binding protein 3)
- ZNF611 (zinc finger protein 611)
- ADIRF (adipogenesis regulatory factor)
- WASHC5 (WASH complex subunit 5)
- CHST5 (carbohydrate sulfotransferase 5)
- RNASE12 (ribonuclease A family member 12 (inactive))
- RBKS (ribokinase)
- CEP57 (centrosomal protein 57)
- BAG3 (BAG cochaperone 3)
- ATG3 (autophagy related 3)

Decreased expression (63):
IARS2, PSRC1, MRPS2, TLCD3A, HERPUD1, SLC35F2, SLC7A5, CASP7, GNAS, CPSF4, CD320, ITFG1, TRIB3, FGFR4, DDX3Y, GOLT1B, TCTN1, STMN1, MAP4K4, CDC20, PPP2R3C, USP6NL, CDKN1B, LAP3, ADI1,
TIMM9, ISOC1, HAT1, KIF14, NCAPD2, WASHC4, COPS7A, ABL1, HMGCR, PDZD2, MLF2, POLR1A, PECR, AURKB, PCNA, ATP6V0B, HMGCS1, SESN1, RNF167, YME1L1, CCNA2, TRAPPC6A, BBLN, CDK1, B4GAT1,
UBE2C, SLC25A13, MARCKSL1, PLK1, SH3GLB2, VAV3, EDEM1, FBXW7, DBF4, ALG8, CCL20, LSM5, MAPK13
